Gene list: NME4
Species: Homo sapiens
Database: Harmonizome dataset LINCS L1000 CMAP CRISPR Knockout Consensus Signatures
Description: NME/NM23 nucleoside diphosphate kinase 4. The nucleoside diphosphate (NDP) kinases (EC 2.7.4.6) are ubiquitous enzymes that catalyze transfer of gamma-phosphates, via a phosphohistidine intermediate, between nucleoside and dioxynucleoside tri- and diphosphates. The enzymes are products of the nm23 gene family, which includes NME4 (Milon et al., 1997 [PubMed 9099850]).[supplied by OMIM, May 2008] (NCBI Entrez Gene Database, 4833)
Link: https://ncbi.nlm.nih.gov/gene/4833
Set type: gene perturbation
Association: gene-gene associations by differential expression of gene A following perturbation of gene B
Measurement: gene expression by L1000 assay

Increased expression (250):
GNAS, ADH1B, ASPN, TIMP3, CCNB1, LMO3, CADM1, SLC39A8, CASP10, PLN, NEDD9, MYH11, TGM2, MPZL2, HSD17B6, COL14A1, ID4, AMIGO2, MFAP5, MMP7, DPYD, SFRP4, ADGRF5, MXRA5, TCTA,
CP, XIC, MPDZ, FRZB, C14orf132, COL5A2, GPRC5A, RGS5, HNMT, TFPI, PODXL, CLIC5, NEBL, FXYD6, SPARCL1, CTSK, PALLD, GREM1, TCIM, CXCL14, ENPP1, SORBS1, PBX1, PLA2G2A, NCAM1,
DCN, SYT1, POSTN, ACKR3, PCP4, SEMA3C, CEACAM5, CHRDL1, COL11A1, LUM, CD38, AOC3, SPOCK1, CYP1B1, IGF1, STON1, BAG2, BCHE, MS4A4A, LGR5, SERPINA5, AKR1C2, NPY1R, KDR, CXCL11,
CXADR, DAAM1, TPD52, INA, LIMCH1, GUCY1A1, RGS4, PLPP1, RARRES2, ZMIZ1, ANOS1, PLS1, IGFBP5, PDE8B, GPNMB, LXN, SPRY1, KRT7, PLAT, LIPG, CAV1, NID1, ABCA8, PLOD2, CCN2,
ADGRL2, ADGRL4, PTGER4, TENT5A, FOXO1, CEACAM1, SCG5, MGP, CFH, CPE, CD93, SLCO1B3, RNF144A, SLC22A3, PTN, MPPED2, MEN1, PCSK1, LTBP2, SNAI2, ESR1, SLC6A14, PON3, ECM2, SS18L1,
MAGI2, TOX3, SAMD4A, NR2F1, C3, FABP1, ID1, IL33, SMAD7, CYRIA, VCL, MS4A6A, ISLR, TRIB2, EDNRA, MYH10, NUP133, EIF4G1, TGFBR3, FAM3C, CALD1, MCOLN1, PCDH9, OGN, EPHA3,
GPM6B, MT1M, TSPAN13, COL4A6, TAGLN, RAPGEF5, GPX2, CPB2, TSPAN7, TSPYL4, SPTBN1, SYT17, NT5E, AKR1C1, KANK1, NPTN, PCMTD2, MTUS1, COL4A5, SEC14L1, CMAHP, GIMAP6, VSIG4, SUB1, OLFM4,
PMP22, CD200, DOCK4, CUX2, CHGB, IGFBP3, MAP1B, MRTFB, UCHL1, CDO1, PSMA7, KIF1A, BTBD3, CCL8, ROBO1, PPP2R5E, ST6GALNAC5, LDB2, WASL, OLFM1, ALDH3A2, TRIM36, FCGR2B, SATB2, LMOD1,
OLFML2A, NELL1, SDC3, SMC1A, AQP1, FERMT2, SOX13, DPYSL3, PDZRN3, COLEC12, COL10A1, MEOX2, BHLHE41, PIP5K1B, AEBP1, NOVA1, PARVA, PCOLCE2, ZFR, TIA1, DHFR, PNMA8A, ARHGEF40, IFI27, BMERB1,
LAMA4, CDH2, SEPTIN2, DPY19L1, PARM1, FCGR2A, NFAT5, HMGCS1, NRCAM, CDC42EP3, KCNMB1, THBS1, SSPN, GPRASP1, PDGFRL, CLCA4, NFASC, ENO2, MAOA, EGR2, GOLGA8H, TARDBP, IDO1, THSD7A, LPAR6

Decreased expression (250):
CA2, LTF, SERPINE2, FGFR3, PDZK1IP1, TRIB3, NUSAP1, CSTA, RPS4Y1, STK10, CA12, TUBB2A, CST7, LYZ, IFITM2, MAP7, ZBTB18, ELANE, TNNT1, S100A7, TBC1D31, SLC3A1, CCR7, AZGP1, CTSG,
MAP4K4, KLK11, SLC4A1, ABCC4, ALDH2, H1-0, MS4A3, MPO, HOXC6, ARG1, TFRC, GRN, VNN1, BIN1, CRYAB, IKBKE, CALML3, PRG2, HLA-B, TMEM45A, KRT5, S100A12, GSTP1, IGFBP2, CHPT1,
S100A10, GALNT6, S100A9, GUCY2C, G0S2, PGGHG, TYMS, TTN, TSPO, FOSB, CHAC1, SIRT3, KLF6, SLC25A46, SLC25A37, MNDA, SNHG32, LCP1, TMCC2, DIAPH1, MGAM, IMPA2, MLF1, DEFB1, PLBD1,
TSPAN5, EZR, MMP9, FGFR1, TARP, PSTPIP1, YBX3, CCL17, ETFB, SPRR2B, MYL1, NHERF1, BAG3, TOB1, HLA-C, EEF1D, KIF20A, HBD, NKX3-1, DRC9, CALML5, CNN2, SDC4, S100A8, LTB,
HLA-F, KRT14, TRIP6, RNASE3, SLC7A5, BMP2K, RASSF1, MB, SIAH2, MYBPC1, AZU1, COG2, KRT10, SPRR1A, AHSP, HOXC10, CDC42, FST, ERP29, LORICRIN, S100A14, PDZK1, RCAN1, FXYD2, KLF4,
HAL, RAB40B, ASNS, LGALS3, MUC5AC, CBR3, BUD31, BBOX1, TYRO3, PHLDA1, ALAS2, KRT16, VAMP8, TFF1, PKP3, SLC7A11, DSG1, RAD23B, PIP, PSMB8, PSAP, CLCA2, PCNA, FCN1, DSC2,
DNMT3B, LIMA1, PRPF4, SERHL2, HSPA4L, GLTP, KRT1, CREB3L1, SYNGR2, PTGES, MID1IP1, BEX3, CRCT1, CRISP3, MKNK2, LY6D, LCE2B, NAV3, IFITM3, ARPC3, IER2, TEX10, ADD3, NLRP2, GATM,
FAM50B, ARHGAP22, MGLL, TNIK, CST3, RFC2, RNASE2, PPFIBP2, TCN1, MRC2, CDCA4, PXDN, MYL5, TLE4, LGALS2, TUFT1, CKS2, BATF3, PPP1R15A, ASB13, PRKCQ, CD8A, TNNI1, TP53BP2, GUK1,
ATOX1, ERAP2, MYL6B, AHNAK, SLC44A4, PRKCZ, NIBAN1, P3H2, KRT6B, CAMP, AK4, TNNC2, HSPB1, GYPC, TNIP1, RBM38, GATAD2A, LMNB1, FSCN1, GPX4, IFITM1, PLIN3, CYBA, EPB42, SH2D4A,
DNAJC7, EVA1B, RAB13, S100A11, SFXN1, TECR, IL2RB, CLC, SYNE3, JMJD7, AKAP8L, F12, POMZP3, H2AC25, TMEM38B, SLC22A4, PTPRCAP, PADI2, KLK12, TAPBP, CORO1A, BIRC3, BAD, DCK, CD3D
